# GATA1 MUT MOUSE GSE2433 CREEDSID GENE 979 DOWN

Organism: Mus musculus (genes given as human orthologs)
Source: ChEA3 benchmark signatures
Content: genes that go down after a single transcription factor is knocked out, knocked down or overexpressed (GEO study)

Genes (348):
LMO2, FERMT3, AP2M1, CD151, NDUFA3, TMEM9B, ABRACL, RAP1A, GNG11, PRKAR2B, GABARAP, CLIC4, AMBP, LIMS1, NPY, SRXN1, YWHAZ, HSP90B1, CCND2, TUBB3, ITGA2B, P2RX1, SPP1, UBASH3B, TAL1,
STT3B, SLC22A23, FTH1, B2M, S100A6, CLEC1B, SERINC3, ATP6V0E1, MAPKAPK3, SPCS3, SEPTIN9, TMEM208, AFP, OSTM1, TBXAS1, DUSP1, ALOX12, SLAIN2, MRTFA, F2RL3, LAMP1, RNH1, C3AR1, DNAJB11, ZFP36,
PTGS1, FASN, BASP1, CKB, NSF, ISG20, S100A11, PPP1R18, SCAMP2, TGFB1I1, ARPC5, TPM4, MEF2C, ODC1, ACTN4, MYL9, ZFPM1, LPL, MMRN1, SARAF, TMEM40, PARVB, DYNLL1, TES, JPT1,
C1QC, RNF11, GAS2L1, CNN2, CD5L, ILK, PRKCA, DSTN, CMAS, COTL1, SQSTM1, BUD31, CD9, EHD3, NFKBIA, HACD1, TGFB1, PRKAB1, ITGB3, KRT18, TWF2, GRAMD1C, VWF, GALNT2, KCNK6,
PLEKHO2, MYL12A, TUBB1, SLAMF1, IPO11, TMBIM6, DOK2, TUBA8, M6PR, GSTO1, PHLDA1, OAT, PDE5A, GP1BA, ME1, FHOD1, CCNJL, ACAT2, MSRB1, NR4A1, LMNA, FABP5, ATP6V0C, MPP1, ACSL5,
CTSL, IL5, ARHGDIA, RASGRP2, SMIM3, VCP, TUBB2A, EPOR, KLF6, UNC119, THBS1, S100A10, CNST, ATP8A1, STX11, PPBP, SMDT1, P2RY1, PTTG1IP, GUCY1B1, DMAC1, DUSP4, GP5, PFN1, ATOSB,
DUSP3, ZYX, ATF3, CTSS, ZDHHC9, RBPMS2, WAS, IRAG1, CITED2, PDLIM7, H19, ITGA6, SELP, RRAGC, ABHD16A, ACTR3, TCEAL8, TBCB, UFSP1, HECTD1, AFTPH, GSTT1, MAX, SLC24A3, IDI1,
EMD, YIF1B, APOE, PSMD8, YWHAB, APOLD1, CREG1, F5, TREML1, TSPAN14, TPM1, PLS1, GRN, UBE2O, SQLE, H2BC4, ATP1B3, CAPN2, EHD4, SERINC1, TTR, TRAM1, PPIB, EDEM1, PSEN2,
HEXA, GYPC, FXYD5, SH3BGRL3, MTMR14, INAFM2, CAPNS1, GPNMB, CTBP1, CALR, CNDP2, RNASEK, TMEM14C, SRGN, USP18, RASA3, ASAH1, FYB1, YWHAH, JARID2, FOS, PF4, NOMO1, PROS1, GCLM,
MID1IP1, RNF19B, NLK, NUCB1, LCP2, PRR13, ENDOD1, IRS2, KCNJ5, CHST12, CORO1A, MYLK, INPP5A, SAMD14, PRDX1, CYB5A, FCER1G, PPP1CA, SCARB1, RAC1, LGALS3, HSPA5, LGALS1, SERF2, PPIF,
H1-2, KRT8, DNAJB4, ATP5PB, MAP2K3, GNAZ, NCKAP1, SLC14A1, PPFIA1, CALD1, TEC, LGALS9, ZWINT, H3-3B, ACKR1, NRROS, SLC44A2, ESAM, CAMK1, RAB27B, PRDX3, ALB, CAVIN2, TUBA1C, INSIG1,
ADCY6, CIAO2A, CSF2RBP1, NPTN, TUBA4A, ANGPT1, PDCL3, HMGCS1, COL18A1, ARPC4, MKRN1, PRRT4, MPEG1, SNAP23, MYL6, REXO2, TPM3, SELENOP, SLC35B1, RIDA, TIMP3, MAPK6, ACADM, LGMN, SERPINE2,
PSAP, TPST2, CTSD, GVINP1, VAV3, GADD45G, PXDC1, FKBP1A, LAMP2, INKA1, VCL, RGS10, ACTN1, CTSB, GP1BB, PTPN12, FLNA, GP9, ATP6AP2, SH2B3, DHCR24, TFRC, RBFA, TUBA1A, KLF2,
HPS4, EBP, SLC6A4, WDR1, HK1, CFL1, EIF1, MANF, TMSB10, SAT1, TACC1, ACTG1, PLEK, VIM, RHOB, ANXA5, ANO6, CSRP1, SNX3, SEC14L2, LGALSL, PPIC, F2R
